Gene set: Rutin (trihydrate)_HepG2/C3A
Species: Homo sapiens
Database: Harmonizome dataset Tahoe Therapeutics Tahoe 100M Perturbation Atlas
Description: Rutin (trihydrate) perturbation in HepG2/C3A cell line (Tahoe Therapeutics)
Set type: drug perturbation
Association: gene-drug perturbation associations by differential expression of gene following drug perturbation
Measurement: gene expression by RNA-seq

Increased expression (100):
SERPINE1 APOB FNDC3B SOD2 ERRFI1 TPT1 DDIT4 BHLHE40 HSP90AB1 SPTBN1 RPL11 ELL2 MYH9 PTMA TF IGFBP1 RPL35A RPS12 KDM3A SDC4 TNFAIP3 GAPDH NPM1 RPS24 PABPC1
RPL7 HIF1A AFDN CAMTA1 SBF2 FN1 IQSEC1 RPLP2 HNRNPA1 RPL26 APOA2 RANBP9 RPS23 RPL19 CFB FHIP1A TRIM26 ITGB1 ANKRD11 TOP1 MT2A SPAG9 EEF2 RPS27A HNRNPH1
TMSB10 RPS25 ICAM1 RPL37A MACF1 NEDD4L EEF1A1 PDZD8 DTNA MAP2K1 PUM2 RPL4 TNIP1 YTHDC1 JAK1 IFI6 PPP6R3 HNRNPD RPS6 RPL9 ZNF292 CTSB FAT1 ENO1 RPS29
RPL36A FXR1 HSPA8 RAB1A RPLP1 RPS14 BIRC6 GPC3 ARRDC3 MCL1 RPL5 PICALM RPL34 PLEC RPS8 B4GALT5 ABCA1 DHRS2 RPL31 CALM2 OSBPL9 FTL PTK2 A2M RPL12

Decreased expression (100):
- IGF2 (insulin like growth factor 2)
- PLCB1 (phospholipase C beta 1)
- EHBP1 (EH domain binding protein 1)
- GPC6 (glypican 6)
- SERPINA1 (serpin family A member 1)
- MAML2 (mastermind like transcriptional coactivator 2)
- SAMD4A (sterile alpha motif domain containing 4A)
- C3 (complement C3)
- ROCK2 (Rho associated coiled-coil containing protein kinase 2)
- SERPINA3 (serpin family A member 3)
- AKAP12 (A-kinase anchoring protein 12)
- NPAS2 (neuronal PAS domain protein 2)
- SLC38A2 (solute carrier family 38 member 2)
- ZBTB20 (zinc finger and BTB domain containing 20)
- FRMD5 (FERM domain containing 5)
- GMDS (GDP-mannose 4,6-dehydratase)
- ATXN1 (ataxin 1)
- SRGAP1 (SLIT-ROBO Rho GTPase activating protein 1)
- MAGI2 (membrane associated guanylate kinase, WW and PDZ domain containing 2)
- PLOD2 (procollagen-lysine,2-oxoglutarate 5-dioxygenase 2)
- DLC1 (DLC1 Rho GTPase activating protein)
- ITPR2 (inositol 1,4,5-trisphosphate receptor type 2)
- PTPRM (protein tyrosine phosphatase receptor type M)
- FARP1 (FERM, ARH/RhoGEF and pleckstrin domain protein 1)
- RUNX1 (RUNX family transcription factor 1)
- DOCK4 (dedicator of cytokinesis 4)
- MARCKS (myristoylated alanine rich protein kinase C substrate)
- ITGA1 (integrin subunit alpha 1)
- PTCHD4 (patched domain containing 4)
- DST (dystonin)
- GBE1 (1,4-alpha-glucan branching enzyme 1)
- MBNL2 (muscleblind like splicing regulator 2)
- SCN9A (sodium voltage-gated channel alpha subunit 9)
- KIZ (kizuna centrosomal protein)
- CHST15 (carbohydrate sulfotransferase 15)
- DCBLD2 (discoidin, CUB and LCCL domain containing 2)
- PLIN2 (perilipin 2)
- BNIP3 (BCL2 interacting protein 3)
- FOXP1 (forkhead box P1)
- SOX5 (SRY-box transcription factor 5)
- VMP1 (vacuole membrane protein 1)
- FILIP1L (filamin A interacting protein 1 like)
- CRIM1 (cysteine rich transmembrane BMP regulator 1)
- NABP1 (nucleic acid binding protein 1)
- DNAH17 (dynein axonemal heavy chain 17)
- MALT1 (MALT1 paracaspase)
- FAM135A (family with sequence similarity 135 member A)
- PDGFB (platelet derived growth factor subunit B)
- STK17A (serine/threonine kinase 17a)
- NEDD9 (neural precursor cell expressed, developmentally down-regulated 9)
- TMEM123 (transmembrane protein 123)
- ROBO1 (roundabout guidance receptor 1)
- FBF1 (Fas binding factor 1)
- PDLIM5 (PDZ and LIM domain 5)
- TTC28 (tetratricopeptide repeat domain 28)
- ARHGAP18 (Rho GTPase activating protein 18)
- RNASET2 (ribonuclease T2)
- GK (glycerol kinase)
- P4HA1 (prolyl 4-hydroxylase subunit alpha 1)
- EIF4G3 (eukaryotic translation initiation factor 4 gamma 3)
- CDK6 (cyclin dependent kinase 6)
- ZNF638 (zinc finger protein 638)
- PRKCA (protein kinase C alpha)
- DISC1 (DISC1 scaffold protein)
- LRMDA (leucine rich melanocyte differentiation associated)
- PTPRK (protein tyrosine phosphatase receptor type K)
- ASPH (aspartate beta-hydroxylase)
- ZMYND8 (zinc finger MYND-type containing 8)
- GLIS3 (GLIS family zinc finger 3)
- CDH2 (cadherin 2)
- TNS3 (tensin 3)
- FKTN (fukutin)
- ADGRG6 (adhesion G protein-coupled receptor G6)
- AFF1 (ALF transcription elongation factor 1)
- HDAC4 (histone deacetylase 4)
- PLXDC2 (plexin domain containing 2)
- UTRN (utrophin)
- ANKRD1 (ankyrin repeat domain 1)
- ZHX2 (zinc fingers and homeoboxes 2)
- RAD51B (RAD51 paralog B)
- TMEM45B (transmembrane protein 45B)
- PEG10 (paternally expressed 10)
- CTDSPL (CTD small phosphatase like)
- NCOA2 (nuclear receptor coactivator 2)
- CCN2 (cellular communication network factor 2)
- TAS2R14 (taste 2 receptor member 14)
- TOX3 (TOX high mobility group box family member 3)
- SUPT3H (SPT3 homolog, SAGA and STAGA complex component)
- LOX (lysyl oxidase)
- CP (ceruloplasmin)
- CNKSR3 (CNKSR family member 3)
- HS2ST1 (heparan sulfate 2-O-sulfotransferase 1)
- LGR5 (leucine rich repeat containing G protein-coupled receptor 5)
- EML4 (EMAP like 4)
- MYO1E (myosin IE)
- PERP (p53 apoptosis effector related to PMP22)
- PKP4 (plakophilin 4)
- ALDH1A2 (aldehyde dehydrogenase 1 family member A2)
- MPZL2 (myelin protein zero like 2)
- CYB5R3 (cytochrome b5 reductase 3)
